# CPC006 PL21 6H-pnu 74654-80.0

Organism: Homo sapiens
Source: Enrichr library LINCS L1000 Chem Pert
Set type: genes differentially expressed after treatment with a drug or compound
Resource: https://clue.io/

Up-regulated or higher (118):
- AAK1 (AP2 associated kinase 1)
- AASS (aminoadipate-semialdehyde synthase)
- ABCC8 (ATP binding cassette subfamily C member 8)
- ABI2 (abl interactor 2)
- ACOX1 (acyl-CoA oxidase 1)
- ACTL7B (actin like 7B)
- ACTL8 (actin like 8)
- ADH5 (alcohol dehydrogenase 5 (class III), chi polypeptide)
- AGRN (agrin)
- AK2 (adenylate kinase 2)
- ALG8 (ALG8 alpha-1,3-glucosyltransferase)
- ANGPT2 (angiopoietin 2)
- ANKRA2 (ankyrin repeat family A member 2)
- APAF1 (apoptotic peptidase activating factor 1)
- APOE (apolipoprotein E)
- ARG2 (arginase 2)
- ARHGDIA (Rho GDP dissociation inhibitor alpha)
- ASRGL1 (asparaginase and isoaspartyl peptidase 1)
- ATN1 (atrophin 1)
- BABAM2 (BRISC and BRCA1 A complex member 2)
- C1orf116 (chromosome 1 open reading frame 116)
- C2CD5 (C2 calcium dependent domain containing 5)
- CA14 (carbonic anhydrase 14)
- CACNG4 (calcium voltage-gated channel auxiliary subunit gamma 4)
- CAMSAP2 (calmodulin regulated spectrin associated protein family member 2)
- CAPRIN1 (cell cycle associated protein 1)
- CBLL1 (Cbl proto-oncogene like 1)
- CCL25 (C-C motif chemokine ligand 25)
- CCND2 (cyclin D2)
- CD24 (CD24 molecule)
- CD3G (CD3 gamma subunit of T-cell receptor complex)
- CD4 (CD4 molecule)
- CD55 (CD55 molecule (Cromer blood group))
- CDC14A (cell division cycle 14A)
- CDH3 (cadherin 3)
- CDK19 (cyclin dependent kinase 19)
- CDV3 (CDV3 homolog)
- CENPN (centromere protein N)
- CEP104 (centrosomal protein 104)
- CEP76 (centrosomal protein 76)
- CLDN3 (claudin 3)
- CLDN7 (claudin 7)
- CLN8 (CLN8 transmembrane ER and ERGIC protein)
- COL8A2 (collagen type VIII alpha 2 chain)
- COPZ2 (coat protein complex I subunit zeta 2)
- DNAJC6 (DnaJ heat shock protein family (Hsp40) member C6)
- DNTTIP2 (deoxynucleotidyltransferase terminal interacting protein 2)
- DTL (denticleless E3 ubiquitin protein ligase adapter)
- DYRK2 (dual specificity tyrosine phosphorylation regulated kinase 2)
- DYSF (dysferlin)
- EI24 (EI24 autophagy associated transmembrane protein)
- EIF4B (eukaryotic translation initiation factor 4B)
- ELF5 (E74 like ETS transcription factor 5)
- ENTREP3 (endosomal transmembrane epsin interactor 3)
- ERBB3 (erb-b2 receptor tyrosine kinase 3)
- F7 (coagulation factor VII)
- FAM168A (family with sequence similarity 168 member A)
- FBXL12 (F-box and leucine rich repeat protein 12)
- FBXO9 (F-box protein 9)
- FOSL2 (FOS like 2, AP-1 transcription factor subunit)
- FUT9 (fucosyltransferase 9)
- GALNT3 (polypeptide N-acetylgalactosaminyltransferase 3)
- GAS2L1 (growth arrest specific 2 like 1)
- GGTLC1 (gamma-glutamyltransferase light chain 1)
- GLIPR1 (GLI pathogenesis related 1)
- GLUL (glutamate-ammonia ligase)
- GNL2 (G protein nucleolar 2)
- GRIK1 (glutamate ionotropic receptor kainate type subunit 1)
- GYS1 (glycogen synthase 1)
- H2BC4 (H2B clustered histone 4)
- HESX1 (HESX homeobox 1)
- HNF4G (hepatocyte nuclear factor 4 gamma)
- HOMER2 (homer scaffold protein 2)
- ICAM2 (intercellular adhesion molecule 2)
- IGHM (immunoglobulin heavy constant mu)
- IL13RA1 (interleukin 13 receptor subunit alpha 1)
- IL6ST (interleukin 6 cytokine family signal transducer)
- INKA2 (inka box actin regulator 2)
- ITGA7 (integrin subunit alpha 7)
- JUN (Jun proto-oncogene, AP-1 transcription factor subunit)
- KDM4B (lysine demethylase 4B)
- KHDRBS1 (KH RNA binding domain containing, signal transduction associated 1)
- KIAA0753 (KIAA0753)
- KLHDC8A (kelch domain containing 8A)
- KRT5 (keratin 5)
- LILRA5 (leukocyte immunoglobulin like receptor A5)
- LPAL2 (lipoprotein(a) like 2 (pseudogene))
- LSM14A (LSM14A mRNA processing body assembly factor)
- NIPSNAP1 (nipsnap homolog 1)
- ODR4 (odr-4 GPCR localization factor homolog)
- P4HA2 (prolyl 4-hydroxylase subunit alpha 2)
- PDLIM4 (PDZ and LIM domain 4)
- PGM5 (phosphoglucomutase 5)
- PIH1D1 (PIH1 domain containing 1)
- PKP3 (plakophilin 3)
- PTGDR (prostaglandin D2 receptor)
- RAB27A (RAB27A, member RAS oncogene family)
- RAD50 (RAD50 double strand break repair protein)
- SEC23A (SEC23 homolog A, COPII component)
- SHB (SH2 domain containing adaptor protein B)
- SLC37A4 (solute carrier family 37 member 4)
- SMYD3 (SET and MYND domain containing 3)
- SORBS3 (sorbin and SH3 domain containing 3)
- SOX11 (SRY-box transcription factor 11)
- STUM (stum, mechanosensory transduction mediator homolog)
- STX1A (syntaxin 1A)
- SYNRG (synergin gamma)
- SZRD1 (SUZ RNA binding domain containing 1)
- TAF1A (TATA-box binding protein associated factor, RNA polymerase I subunit A)
- TAF5 (TATA-box binding protein associated factor 5)
- TBC1D1 (TBC1 domain family member 1)
- TNK2 (tyrosine kinase non receptor 2)
- TRIB3 (tribbles pseudokinase 3)
- VWA7 (von Willebrand factor A domain containing 7)
- WASHC4 (WASH complex subunit 4)
- ZWINT (ZW10 interacting kinetochore protein)
- ZXDB (zinc finger X-linked duplicated B)
- ZXDC (ZXD family zinc finger C)

Down-regulated or lower (70):
ACAA1 ADGRF5 ANKRD36BP2 AP3D1 ARHGAP28 ATP5MG AUP1 BATF BEX4 CA12 CBFA2T2 CCND3 CCNF CD320 CDK2 CENPC CEP97 CHMP6 CIAPIN1 COL4A3 CRISP3 CRK CRY2 CSNK1A1 DKC1
DLGAP4 DNAJC4 DNAJC9 DPP6 DPY19L2P2 DSG2 EML3 ERVMER34-1 EYA2 FGA FXYD7 GABRE GART GM2A GNAT1 GPRC5B HBS1L HS6ST1 INAVA LHX1 MELK MTERF3 NAXD NOL3 NOTCH1
NRAS NUP153 OR10J1 PRB1 PVRIG RASGRF1 RGS10 RPL39L SLC35F2 SLC35F6 SMARCC1 SMNDC1 STK38 TENT4A TSPAN6 ZNF839 ZNHIT1 ZP2 ZPBP ZRSR2
